# Rofecoxib

Organism: Homo sapiens
Source: Enrichr library Proteomics Drug Atlas 2023
Set type: proteins whose abundance changes after treatment with a compound
Resource: https://www.nature.com/articles/s41587-022-01539-0

Up-regulated or higher (141):
- RPS27A (ribosomal protein S27a)
- CAPNS1 (calpain small subunit 1)
- RPL36AL (ribosomal protein L36a like)
- TPM4 (tropomyosin 4)
- DPH6 (diphthamine biosynthesis 6)
- PTMS (parathymosin)
- LIPT1 (lipoyltransferase 1)
- POLQ (DNA polymerase theta)
- BORA (BORA aurora kinase A activator)
- PHLDA3 (pleckstrin homology like domain family A member 3)
- LRRC7 (leucine rich repeat containing 7)
- NUTF2 (nuclear transport factor 2)
- NDUFAB1 (NADH:ubiquinone oxidoreductase subunit AB1)
- SBSN (suprabasin)
- RPL36A (ribosomal protein L36a)
- ZRANB1 (zinc finger RANBP2-type containing 1)
- AZGP1 (alpha-2-glycoprotein 1, zinc-binding)
- DMAC2L (distal membrane arm assembly component 2 like)
- CRYBG2 (crystallin beta-gamma domain containing 2)
- CCDC57 (coiled-coil domain containing 57)
- CPAP (centrosome assembly and centriole elongation protein)
- ACTB (actin beta)
- HSBP1 (heat shock factor binding protein 1)
- SLC6A6 (solute carrier family 6 member 6)
- NAA40 (N-alpha-acetyltransferase 40, NatD catalytic subunit)
- CCDC97 (coiled-coil domain containing 97)
- ZNF428 (zinc finger protein 428)
- ANKRD13C (ankyrin repeat domain 13C)
- PPP1R26 (protein phosphatase 1 regulatory subunit 26)
- UQCRH (ubiquinol-cytochrome c reductase hinge protein)
- CALCOCO1 (calcium binding and coiled-coil domain 1)
- SUPT7L (SPT7 like, STAGA complex subunit gamma)
- POMP (proteasome maturation protein)
- ARL2BP (ARF like GTPase 2 binding protein)
- CENPH (centromere protein H)
- NAA38 (N-alpha-acetyltransferase 38, NatC auxiliary subunit)
- TSEN15 (tRNA splicing endonuclease subunit 15)
- KIF1B (kinesin family member 1B)
- ZXDB (zinc finger X-linked duplicated B)
- GINS4 (GINS complex subunit 4)
- COPS8 (COP9 signalosome subunit 8)
- ACBD6 (acyl-CoA binding domain containing 6)
- LRP5 (LDL receptor related protein 5)
- RPL27A (ribosomal protein L27a)
- PHLDB3 (pleckstrin homology like domain family B member 3)
- SON (SON DNA and RNA binding protein)
- ZNF273 (zinc finger protein 273)
- DES (desmin)
- ISL2 (ISL LIM homeobox 2)
- ARHGEF37 (Rho guanine nucleotide exchange factor 37)
- PEX5 (peroxisomal biogenesis factor 5)
- TRIB3 (tribbles pseudokinase 3)
- PLCB4 (phospholipase C beta 4)
- CCNDBP1 (cyclin D1 binding protein 1)
- PSMC1 (proteasome 26S subunit, ATPase 1)
- PMS2 (PMS1 homolog 2, mismatch repair system component)
- LYSMD3 (LysM domain containing 3)
- NES (nestin)
- COMMD8 (COMM domain containing 8)
- ANP32E (acidic nuclear phosphoprotein 32 family member E)
- PIM1 (Pim-1 proto-oncogene, serine/threonine kinase)
- SKP2 (S-phase kinase associated protein 2)
- PDP2 (pyruvate dehydrogenase phosphatase catalytic subunit 2)
- TSPAN9 (tetraspanin 9)
- AKT1S1 (AKT1 substrate 1)
- PPP1R2 (protein phosphatase 1 regulatory inhibitor subunit 2)
- FAU (FAU ubiquitin like and ribosomal protein S30 fusion)
- ZNF697 (zinc finger protein 697)
- FAM177A1 (family with sequence similarity 177 member A1)
- NOP16 (NOP16 nucleolar protein)
- SLC2A3 (solute carrier family 2 member 3)
- KDM6B (lysine demethylase 6B)
- CCNF (cyclin F)
- HACD1 (3-hydroxyacyl-CoA dehydratase 1)
- CDC34 (cell division cycle 34, ubiquitin conjugating enzyme)
- GTF2A1 (general transcription factor IIA subunit 1)
- LLPH (LLP homolog, long-term synaptic facilitation factor)
- ZFHX2 (zinc finger homeobox 2)
- FARP2 (FERM, ARH/RhoGEF and pleckstrin domain protein 2)
- CDKN3 (cyclin dependent kinase inhibitor 3)
- TSR2 (TSR2 ribosome maturation factor)
- NAP1L1 (nucleosome assembly protein 1 like 1)
- CBY1 (chibby 1, beta catenin antagonist)
- GID8 (GID complex subunit 8 homolog)
- SYDE1 (synapse defective Rho GTPase activating protein 1)
- FNIP1 (folliculin interacting protein 1)
- F3 (coagulation factor III, tissue factor)
- GPBP1 (GC-rich promoter binding protein 1)
- SLC25A26 (solute carrier family 25 member 26)
- TULP3 (TUB like protein 3)
- ZBTB3 (zinc finger and BTB domain containing 3)
- UBE2H (ubiquitin conjugating enzyme E2 H)
- RWDD1 (RWD domain containing 1)
- ZNF561 (zinc finger protein 561)
- PDCD5 (programmed cell death 5)
- NASP (nuclear autoantigenic sperm protein)
- UBE2R2 (ubiquitin conjugating enzyme E2 R2)
- VIM (vimentin)
- CDC6 (cell division cycle 6)
- F13A1 (coagulation factor XIII A chain)
- HGH1 (HGH1 cochaperone)
- PTMA (prothymosin alpha)
- RMI2 (RecQ mediated genome instability 2)
- TNNC2 (troponin C2, fast skeletal type)
- TBX3 (T-box transcription factor 3)
- PAIP2 (poly(A) binding protein interacting protein 2)
- BAIAP2 (BAR/IMD domain containing adaptor protein 2)
- TIPE1 (TNF alpha induced protein 8 like 1)
- ERMARD (ER membrane associated RNA degradation)
- KIAA1143 (KIAA1143)
- SLC6A9 (solute carrier family 6 member 9)
- RCN2 (reticulocalbin 2)
- SLC7A2 (solute carrier family 7 member 2)
- SMO (smoothened, frizzled class receptor)
- EEF2KMT (eukaryotic elongation factor 2 lysine methyltransferase)
- RPS26 (ribosomal protein S26)
- ATXN2 (ataxin 2)
- ASF1A (anti-silencing function 1A histone chaperone)
- AXL (AXL receptor tyrosine kinase)
- AURKAIP1 (aurora kinase A interacting protein 1)
- PDRG1 (p53 and DNA damage regulated 1)
- RPLP2 (ribosomal protein lateral stalk subunit P2)
- ANP32A (acidic nuclear phosphoprotein 32 family member A)
- CALU (calumenin)
- HAUS4 (HAUS augmin like complex subunit 4)
- ITGB2 (integrin subunit beta 2)
- CLNS1A (chloride nucleotide-sensitive channel 1A)
- AAGAB (alpha and gamma adaptin binding protein)
- ZRSR2 (zinc finger CCCH-type, RNA binding motif and serine/arginine rich 2)
- PABPC1 (poly(A) binding protein cytoplasmic 1)
- SDC1 (syndecan 1)
- ERH (ERH mRNA splicing and mitosis factor)
- CHAC1 (ChaC glutathione specific gamma-glutamylcyclotransferase 1)
- MYH3 (myosin heavy chain 3)
- ANP32B (acidic nuclear phosphoprotein 32 family member B)
- SLX4 (SLX4 structure-specific endonuclease subunit)
- TPM2 (tropomyosin 2)
- BCL2L12 (BCL2 like 12)
- TPM3 (tropomyosin 3)
- RMI1 (RecQ mediated genome instability 1)
- RPLP1 (ribosomal protein lateral stalk subunit P1)

Down-regulated or lower (142):
AGFG2 AGPAT4 AGTRAP AK4 ALDH1A1 ALG6 ALKBH5 APOE ARSD ARSG ATG13 ATOX1 ATP9A BPTF C1QTNF3 CETN1 CETN2 CFAP57 CHSY3 CLDN3 CLN3 CLTB CNIH4 COL13A1 COXFA4
CPEB4 CREB3L2 CTHRC1 CTSB CUX2 CYP1A1 CYP24A1 DCLK2 DHRS1 DHRS3 DLG1 DNAH1 DNAH6 DRC9 DST F2 FAT4 FHIT FKBPL FUBP1 GALNT4 GDF15 GLMP GLRX5 GPRC5B
GREB1 GSE1 H3C1 HACE1 HAS3 HECW1 HINFP HYKK IFI35 IFIH1 IFIT3 KLHL5 KLK6 KLK7 KRT8 LAMA3 LAPTM4A LIX1L LRFN4 LSM7 LTBP3 MALRD1 MAP2K5 MCEE MCF2L
METTL22 MICOS10 MLX MT1X MYZAP NCOR1 NIPA2 NOLC1 NOS3 NRIP1 NTSR1 PAH PDCD4 PDE2A PFDN2 PLAUR PLEC PLIN3 POFUT3 PPP1R11 PPP1R14C PPP1R15A PRDX1 PRODH PRR36
RABIF RANBP1 REV3L RPAIN RTL6 RTN2 S100A6 SAXO6 SELENOF SEMA3B SEPHS1 SERPINB1 SH3BGRL SIGIRR SLC39A4 SLC67A1 SMIM19 SNRPD1 SOD2 STEAP2 SUMO3 SYTL2 SZT2 TACSTD2 TCOF1
TFCP2L1 TICAM1 TLE5 TMPO TMT1A TTYH3 VGF WHR1 XBP1 ZBTB44 ZNF175 ZNF225 ZNF286A ZNF430 ZNF548 ZNF646 ZNF91
